Gene set: 0225151-0000-6384
Species: Homo sapiens
Database: Harmonizome dataset CMAP Signatures of Differentially Expressed Genes for Small Molecules
Set type: small molecule perturbation
Association: gene-small molecule associations by differential expression of gene following small molecule perturbation
Measurement: gene expression by microarray

Increased expression (99):
TMCC2 POU3F4 GAS7 LOC51145 SRRT THSD4 PCOTH MEGF6 IGKV1D-13 APP IFT54 CLEC11A ADAMTS13 SP100 RUNDC3A SYT5 EGF ITGB1 PTPRO ADGRA2 TMBIM1 HFE KIF5C SIGLEC7 HLF
DRD2 RPL7 OR7A5 PDE4A PTMS CARD10 CBL SPTLC3 RAB6B SRCAP SLC1A2 COL3A1 MET VCAN C19orf73 FABP6 KRT6B CSN2 CCDC134 H2AC13 TCF7L1 CA5A GRM7 EFNA3 CSNK1G1
HEG1 ANKRD55 TNFAIP3 FYB1 ELP6 VPS45 DPF1 COL6A2 AIRE AGTR2 CDKN2A RRH ZFTRAF1 CA6 ICOSLG LSM14B CYP17A1 CLSTN3 DAPK2 JAG1 RNF6 KCNQ3 SHFL C5AR1 ALPK1
SPOCK2 BMP10 GRB10 MDM4 ESR1 CAPN2 PPIL2 EPS8L1 MAN1C1 CD36 DLGAP4 GNG4 BGN CTNNA1 PCSK6 SELP MELTF IGL NOD2 IGFBP3 PIK3IP1 PTH2R GPD2 ONECUT1

Decreased expression (98):
- AIPL1 (AIP like 1 HSP90 co-chaperone)
- AKR1B10 (aldo-keto reductase family 1 member B10)
- ARC (activity regulated cytoskeleton associated protein)
- ATP6V1B1 (ATPase H+ transporting V1 subunit B1)
- BANK1 (B cell scaffold protein with ankyrin repeats 1)
- BET1L (Bet1 golgi vesicular membrane trafficking protein like)
- BTNL2 (butyrophilin like 2)
- C10orf95 (chromosome 10 open reading frame 95)
- C8orf44 (chromosome 8 putative open reading frame 44)
- CCL22 (C-C motif chemokine ligand 22)
- CCNK (cyclin K)
- CD53 (CD53 molecule)
- CDADC1 (cytidine and dCMP deaminase domain containing 1)
- CDH19 (cadherin 19)
- CEMIP (cell migration inducing hyaluronidase 1)
- CEP295 (centrosomal protein 295)
- CFAP44 (cilia and flagella associated protein 44)
- CHRM3 (cholinergic receptor muscarinic 3)
- CLDN11 (claudin 11)
- CLDN14 (claudin 14)
- CORO7 (coronin 7)
- CPA2 (carboxypeptidase A2)
- CPLANE2 (ciliogenesis and planar polarity effector complex subunit 2)
- CSGALNACT1 (chondroitin sulfate N-acetylgalactosaminyltransferase 1)
- CYP1A1 (cytochrome P450 family 1 subfamily A member 1)
- DCBLD2 (discoidin, CUB and LCCL domain containing 2)
- DGKE (diacylglycerol kinase epsilon)
- DKFZP434C153
- DNAJA4 (DnaJ heat shock protein family (Hsp40) member A4)
- DNAJC28 (DnaJ heat shock protein family (Hsp40) member C28)
- ENO3 (enolase 3)
- ERCC2 (ERCC excision repair 2, TFIIH core complex helicase subunit)
- ETV4 (ETS variant transcription factor 4)
- FAM131B (family with sequence similarity 131 member B)
- FBXO4 (F-box protein 4)
- GCKR (glucokinase regulator)
- GIPR (gastric inhibitory polypeptide receptor)
- GLB1L (galactosidase beta 1 like)
- GLDC (glycine decarboxylase)
- GPR65 (G protein-coupled receptor 65)
- H2BC11 (H2B clustered histone 11)
- HYAL3 (hyaluronidase 3)
- KCNK5 (potassium two pore domain channel subfamily K member 5)
- KCNS1 (potassium voltage-gated channel modifier subfamily S member 1)
- KDM8 (lysine demethylase 8 (putative))
- LAMP3 (lysosome associated membrane protein 3)
- LCT (lactase)
- LECT2 (leukocyte cell derived chemotaxin 2)
- LHB (luteinizing hormone subunit beta)
- LIG4 (DNA ligase 4)
- LINC01587 (long independently transcribed non-coding RNA 1587)
- LY6G6D (lymphocyte antigen 6 family member G6D)
- MFGE8 (milk fat globule EGF and factor V/VIII domain containing)
- MMP25 (matrix metallopeptidase 25)
- MORC1 (MORC family CW-type zinc finger 1)
- MYOC (myocilin)
- NAA80 (N-alpha-acetyltransferase 80, NatH catalytic subunit)
- NHERF2 (NHERF family PDZ scaffold protein 2)
- NLK (nemo like kinase)
- NOCT (nocturnin)
- NOL12 (nucleolar protein 12)
- PAX6 (paired box 6)
- PCDHB11 (protocadherin beta 11)
- PGBD5 (piggyBac transposable element derived 5)
- PITPNM1 (phosphatidylinositol transfer protein membrane associated 1)
- PLSCR4 (phospholipid scramblase 4)
- POLL (DNA polymerase lambda)
- POU3F2 (POU class 3 homeobox 2)
- PYHIN1 (pyrin and HIN domain family member 1)
- RELN (reelin)
- RNF122 (ring finger protein 122)
- RPS4Y1 (ribosomal protein S4 Y-linked 1)
- SAA4 (serum amyloid A4, constitutive)
- SATB1 (SATB homeobox 1)
- SCARA3 (scavenger receptor class A member 3)
- SETD1B (SET domain containing 1B, histone lysine methyltransferase)
- SH2D3C (SH2 domain containing 3C)
- SHANK1 (SH3 and multiple ankyrin repeat domains 1)
- SLC3A1 (solute carrier family 3 member 1)
- SLPI (secretory leukocyte peptidase inhibitor)
- SPRY1 (sprouty RTK signaling antagonist 1)
- SPTBN2 (spectrin beta, non-erythrocytic 2)
- STAB2 (stabilin 2)
- SYNPO (synaptopodin)
- SYT13 (synaptotagmin 13)
- TACR3 (tachykinin receptor 3)
- TLR2 (toll like receptor 2)
- TMPRSS4 (transmembrane serine protease 4)
- TRMT44 (tRNA methyltransferase 44 homolog)
- TTLL1 (TTL family tubulin polyglutamylase complex subunit L1)
- VIM (vimentin)
- YPEL1 (yippee like 1)
- ZIC3 (Zic family zinc finger 3)
- ZNF423 (zinc finger protein 423)
- ZNF532 (zinc finger protein 532)
- ZNF613 (zinc finger protein 613)
- ZNF646 (zinc finger protein 646)
- ZSCAN2 (zinc finger and SCAN domain containing 2)
